Cloxacillin (sodium)_MIA PaCa-2
Homo sapiens, Harmonizome dataset Tahoe Therapeutics Tahoe 100M Perturbation Atlas

Cloxacillin (sodium) perturbation in MIA PaCa-2 cell line (Tahoe Therapeutics)

Set type: drug perturbation
Association: gene-drug perturbation associations by differential expression of gene following drug perturbation
Measurement: gene expression by RNA-seq

Increased expression (100):
NFAT5 DST CAPRIN2 GBE1 TTC3 ESYT2 P4HB HSP90B1 WWTR1 FTH1 INTS6 TSC22D1 ZDHHC14 HERC4 MYOF PSD3 CSMD3 HIVEP2 EIF2AK2 P4HA1 ARHGAP5 RPS6 LYST CADM2 SEMA3C
OSBPL8 TXNIP EPHA4 CD44 HOMER1 AHNAK ZSWIM6 TPT1 SDK1 NAV2 ARIH1 HDAC9 SQSTM1 HERPUD1 HLA-B RAB7A RASSF8 SIPA1L3 GOLGB1 ALG13 LOC102724023 SOD2 GOLGA3 NR2F1 AHI1
TRIM56 MINDY2 RPL37 DLG1 KDM4C VEGFA MBNL2 RPL19 GPATCH2 FNDC3B ZKSCAN1 SEC24A ARHGAP12 IARS1 TP63 EGFR SEC31A SUPT3H HLA-A HSPH1 CFLAR ZBTB1 PHF10 SFTPA2 TMTC2
PICALM PGM3 PARP14 RPL37A PDE10A PDXK RAPH1 MACF1 RPL27 OAS3 EEF1A1 EFNA5 ZBTB38 EPB41 SLC38A1 ERRFI1 SERPINE1 ADAM10 ASNS KIAA1671 CCNL1 VMP1 PLIN2 HERC6 OGT

Decreased expression (100):
MT2A, VIM, RAD51B, TXNRD1, HSP90AA1, GAPDH, CENPF, PTMA, SRPK2, TMSB4X, EXOC4, SMC4, LOC112694756, EEF2, NUCKS1, ADGRG6, DIAPH3, GPRC5A, ACTG1, TOP2A, RBM25, IGF2BP3, TBL1XR1, FLNB, SMAD3,
BRWD1, ETNK1, XPO1, RAI1, ZNF292, ITGB1, USP9X, HSP90AB1, ANLN, SBF2, AFF4, OLA1, LDHA, PNISR, PRELID2, ZNF217, HSPD1, PGK1, SEPTIN7, NSD2, ZFAND3, TMSB10, PHLDB2, UACA, SON,
ZMYND8, MAP3K2, SRGAP1, MATR3, SYNCRIP, SREK1, YWHAE, GCLM, H1-0, ACBD6, SINHCAF, LRBA, MKI67, ACTN4, PKM, SPAG9, RTTN, PRRC2B, PHIP, NUP153, TNPO1, LUC7L2, BMERB1, RPL23, EIF3A,
KCMF1, POU2F1, TCERG1, MARCHF6, CMSS1, ACACA, RBM26, WAC, HIVEP3, ATP9B, DPH6, NOP58, AHCTF1, XPO6, CHD1, SGO2, STRN3, QKI, RRM2, YBX1, SRGN, RSRC1, PRKDC, KMT2A, KIAA1958
